Set: CPC006 U937 6H-auranofin-10.0
Species: Homo sapiens
Database: Enrichr library LINCS L1000 Chem Pert
Set type: genes differentially expressed after treatment with a drug or compound
Resource: https://clue.io/

Up-regulated or higher (119):
ABCA5 ABR ACAA2 ACAD8 ACOX1 ACTL7A ADRA1A ANK2 APBA1 APBB2 APOA1 APOE APOOL AQP1 ARHGAP19 ARIH1 ASF1A ATP5F1D ATP5MJ ATXN10 ATXN2L B3GNT3 BMP10 BTD C1orf35
CACNA1I CALU CAPN10 CCKAR CCNE2 CILP COL2A1 COPS7B COPS8 COPZ1 COX7C CRBN CREB1 CXCL2 CYLD DCAF11 DDX31 DICER1 DLEC1 DMWD DNASE1L2 DNMT1 DPT DTX2 EPOR
EPS8 FBXO21 FBXO7 GCLC GJB5 GNG5 GZMK HMOX1 HNRNPH2 HUNK HUS1 IGF2R IGFALS IGFBP1 IGFBP2 IL16 IL27RA ITGB3 ITGB4 KAT8 KATNA1 KCNA10 KCNK5 KRT5 LRPAP1
MLEC MPP3 MPZL1 MRM1 MTCL1 MTHFD2 NOX1 NOX4 NPBWR2 NR0B1 NR0B2 NR2F6 P2RY14 P2RY2 PDIA6 PMP22 PMPCA PNLIPRP2 PPFIBP2 PPIA PPWD1 PRKCI PTK2B PTPN21 PTPRF
RARB REEP5 RFC5 RGS9 SFRP1 SIRT3 SMC3 ST3GAL6 SYTL2 TBC1D1 TSKU USP7 WDR7 WFDC8 XK YRDC ZKSCAN4 ZWILCH ZWINT

Down-regulated or lower (95):
ABLIM1, ACTL8, ADAMTS2, ADAMTSL3, ADCY2, ADGRB1, AGAP2, AMBN, ANGPT2, ANKRD10, APOO, ARG2, ARID5B, ARIH2, ARMC9, ATF6, ATP2B2, ATP5PO, ATP9A, ATRX, ATXN3L, ATXN7L1, BABAM2, BAHD1, BCLAF1,
BET1, BLTP2, BMAL2, BNIP3L, BUB1, C5, CA5BP1, CACNB1, CALM1, CASP6, CAST, CCDC85C, CCDC93, CCHCR1, CCN2, CDC45, CDK1, CDKN2A, CENPC, CHI3L1, CIAO1, CLDN11, CLEC4A, COG7, COL19A1,
CPSF1, CSH1, CYP2A7, CYP39A1, DEPDC5, DHRS12, EHD2, EML3, EPHX2, FERMT2, FLNB, FN1, FOSL2, FOXD3, GABARAP, GATA3, GBE1, GFRA2, GK, GNPDA1, GPAA1, GPR18, HAGH, HARS1, HDAC6,
HFE, HLA-DPA1, HTR3A, IER3, KDSR, OXA1L, PAIP1, PODXL, RHOV, RLBP1, SATB1, SMNDC1, ST6GAL1, TBP, TNFRSF4, TSR3, ZNF324, ZNF451, ZNF839, ZPBP
